Organism: Homo sapiens
Source: Harmonizome dataset CMAP Signatures of Differentially Expressed Genes for Small Molecules
Set type: small molecule perturbation
Association: gene-small molecule associations by differential expression of gene following small molecule perturbation
Measurement: gene expression by microarray

Increased expression (100):
- ABI2 (abl interactor 2)
- ACP6 (acid phosphatase 6, lysophosphatidic)
- AMDHD2 (amidohydrolase domain containing 2)
- AMIGO2 (adhesion molecule with Ig like domain 2)
- ANGPT1 (angiopoietin 1)
- AOX1 (aldehyde oxidase 1)
- ARG2 (arginase 2)
- ARHGAP35 (Rho GTPase activating protein 35)
- BIK (BCL2 interacting killer)
- CACNB3 (calcium voltage-gated channel auxiliary subunit beta 3)
- CATSPERZ (catsper channel auxiliary subunit zeta)
- CD226 (CD226 molecule)
- CD247 (CD247 molecule)
- CD59 (CD59 molecule (CD59 blood group))
- CELSR3 (cadherin EGF LAG seven-pass G-type receptor 3)
- CEP41 (centrosomal protein 41)
- CPM (carboxypeptidase M)
- DAB2 (DAB adaptor protein 2)
- DNAJC6 (DnaJ heat shock protein family (Hsp40) member C6)
- DPYSL3 (dihydropyrimidinase like 3)
- DSP (desmoplakin)
- DTNB (dystrobrevin beta)
- ECI2 (enoyl-CoA delta isomerase 2)
- EFNA4 (ephrin A4)
- EIF5A2 (eukaryotic translation initiation factor 5A2)
- ELL2 (elongation factor for RNA polymerase II 2)
- EPHB2 (EPH receptor B2)
- EPHB4 (EPH receptor B4)
- ETV1 (ETS variant transcription factor 1)
- F12 (coagulation factor XII)
- FBXO2 (F-box protein 2)
- FGD1 (FYVE, RhoGEF and PH domain containing 1)
- FST (follistatin)
- GABRA4 (gamma-aminobutyric acid type A receptor subunit alpha4)
- GAL3ST4 (galactose-3-O-sulfotransferase 4)
- GATA6 (GATA binding protein 6)
- GPR153 (G protein-coupled receptor 153)
- HCFC1R1 (host cell factor C1 regulator 1)
- ICAM1 (intercellular adhesion molecule 1)
- IFIT5 (interferon induced protein with tetratricopeptide repeats 5)
- IGHG1 (immunoglobulin heavy constant gamma 1 (G1m marker))
- KIF5C (kinesin family member 5C)
- MARCKS (myristoylated alanine rich protein kinase C substrate)
- MID1 (midline 1)
- MLLT10 (MLLT10 histone lysine methyltransferase DOT1L cofactor)
- MPZL1 (myelin protein zero like 1)
- MREG (melanoregulin)
- MRPS12 (mitochondrial ribosomal protein S12)
- NBL1 (NBL1, DAN family BMP antagonist)
- NCAM1 (neural cell adhesion molecule 1)
- NF2 (NF2, moesin-ezrin-radixin like (MERLIN) tumor suppressor)
- NFATC1 (nuclear factor of activated T cells 1)
- NFKB2 (nuclear factor kappa B subunit 2)
- NFKBIB (NFKB inhibitor beta)
- NRCAM (neuronal cell adhesion molecule)
- PALLD (palladin, cytoskeletal associated protein)
- PCDH9 (protocadherin 9)
- PCGF2 (polycomb group ring finger 2)
- PEX1 (peroxisomal biogenesis factor 1)
- PFN2 (profilin 2)
- PLCG1 (phospholipase C gamma 1)
- PLS1 (plastin 1)
- PLSCR3 (phospholipid scramblase 3)
- PMP22 (peripheral myelin protein 22)
- POU4F1 (POU class 4 homeobox 1)
- PRICKLE3 (prickle planar cell polarity protein 3)
- PRKAR2B (protein kinase cAMP-dependent type II regulatory subunit beta)
- PROC (protein C, inactivator of coagulation factors Va and VIIIa)
- PROM1 (prominin 1)
- PRR5L (proline rich 5 like)
- PTGIS (prostaglandin I2 synthase)
- PTPRB (protein tyrosine phosphatase receptor type B)
- REPS2 (RALBP1 associated Eps domain containing 2)
- RGS14 (regulator of G protein signaling 14)
- RIMS3 (regulating synaptic membrane exocytosis 3)
- RNASE4 (ribonuclease A family member 4)
- SFI1 (SFI1 centrin binding protein)
- SGCE (sarcoglycan epsilon)
- SHB (SH2 domain containing adaptor protein B)
- SLC1A3 (solute carrier family 1 member 3)
- SLITRK5 (SLIT and NTRK like family member 5)
- SRR (serine racemase)
- TCHH (trichohyalin)
- TECPR2 (tectonin beta-propeller repeat containing 2)
- TMEM255A (transmembrane protein 255A)
- TNFRSF11A (TNF receptor superfamily member 11a)
- TNIK (TRAF2 and NCK interacting kinase)
- TPD52L1 (TPD52 like 1)
- TPMT (thiopurine S-methyltransferase)
- TRIM2 (tripartite motif containing 2)
- TRIM58 (tripartite motif containing 58)
- TRIM9 (tripartite motif containing 9)
- TSPAN13 (tetraspanin 13)
- TSPAN4 (tetraspanin 4)
- TUBB2A (tubulin beta 2A class IIa)
- TUFT1 (tuftelin 1)
- VPS50 (VPS50 subunit of EARP/GARPII complex)
- WLS (Wnt ligand secretion mediator)
- ZMYND11 (zinc finger MYND-type containing 11)
- ZNF324 (zinc finger protein 324)

Decreased expression (99):
AEN, TMA16, TRAF2, YY2, AXIN1, RNH1, H2BC11, BAHCC1, KLF13, TRPV1, WNT16, HERC6, INCENP, CTAGE9, SNHG20, OPA3, RPP40, GRAMD4, PDPR, RNF121, UBTD1, RHOBTB1, NOL10, NAG18, NOL12,
ZBTB3, TRPM2, CTSO, TET3, C1orf105, DNAJB2, GPX2, SPI1, ZNF41, GLRA1, JMJD4, SCN10A, PLTP, SPATA20, MRM1, PUS1, CXCL2, CLTCL1, AGPAT3, ZNF592, H2AC14, POM121L2, USB1, ASPSCR1, NINJ2,
UBE2O, MTCL2, SLC10A3, SLC25A22, LRRK1, TFAP4, ISOC2, MCRS1, RFPL1S, PARP12, SMR3A, EXD3, MLC1, TEDC2, LIMD2, MX1, FAM50B, SH3TC1, SPR, FBXL15, TESK1, SCD5, ERMAP, NR1D2, SLC29A3,
FOSB, FAABTP, MAGOHB, ZBTB38, H1-5, ABCC2, RBM15B, TMEM212, TIGD6, TRMU, MYC, C8ORF60, TMEM184C, H3C8, LOC729164, ZDHHC24, NCS1, MOGS, MAFB, SENP7, MED15, THBS4, RASAL1, ZCWPW1

Gene list: trichostatin A-3114
